Organism: Homo sapiens
Source: DSigDB
Evidence: expression signature from Connectivity Map microarrays

Down in HL60 cells (11):
NONO, CHMP5, CEP135, ARF6, SAXO6, GJA9-MYCBP, FAM3C, MYCBP, DDX3X, GJA9, HACD2

Up in MCF7 cells (2):
HMGCS1 CCNG2

Up in PC3 cells (3):
- HMOX1 (heme oxygenase 1)
- TMEM50B (transmembrane protein 50B)
- HSPA5 (heat shock protein family A (Hsp70) member 5)

Compound: propafenone
